ACY-1215
Homo sapiens, Enrichr library LINCS L1000 Chem Pert Consensus Sigs

Set type: genes differentially expressed after treatment with a drug or compound
Resource: https://maayanlab.cloud/sigcom-lincs/#/Download

Up-regulated or higher (247):
ACKR1, ACP6, ADH1B, AGPAT1, AHNAK, AKR1B10, AKR1C1, AKR1C2, AKR1C3, ALCAM, ALDH1A2, ANG, ANGPTL4, ANKRD28, ANXA6, AOX1, APOA1, APOB, APOD, ARF3, ARHGAP29, ARHGEF3, ARL3, ARL6IP5, ASPH,
ATOX1, ATP2B4, ATXN1, AZGP1, B4GALT6, BACH2, BCHE, BEX4, BLVRB, C3, CAMK2N1, CAPZB, CARHSP1, CAV1, CAV2, CCL20, CCL21, CD1E, CD3D, CDA, CDH19, CDIPT, CEACAM6, CFD, CHI3L2,
CHP1, CHRDL1, CLCA2, CNN3, CPA3, CPS1, CRABP2, CRYZ, CSNK2B, CST6, CTSC, CYB5A, CYFIP2, DAD1, DCTN3, DCTPP1, DHRS1, DHRS2, DHRS7, DNAJC12, DNM1, DRAP1, DUSP5, DYNLT3, EFNB3,
EIF5A, ELOVL5, EMP2, ENO2, EREG, F3, FABP7, FAH, FAM114A1, FAXDC2, FCGBP, FGF13, FKBP1A, FKBP1B, FOXO4, G0S2, GBP2, GDE1, GLRX, GM2A, GNAI2, GNAL, GNG11, GPC3, GPSM3,
GPX3, GSTA4, GULP1, GYPC, HCFC1R1, HEBP1, HGF, HMG20B, HSD17B10, HSPB8, IFI16, INPP4B, IQGAP2, IRS1, ITM2A, ITM2C, JARID2, KDELR1, KRT19, KYNU, LGALS1, LIPA, LITAF, LPAR6, LPXN,
LTA4H, MAF, MAGEH1, MAL, MAN2B1, MARK4, METRN, MLLT11, MLPH, MMD, MRTFB, MVP, MXI1, MYH10, NCAM1, NDN, NEDD8, NELFE, NHERF1, NIPSNAP1, NLGN4X, NME7, NOTCH2, NPY1R, NR2F2,
NTAN1, OGN, OLFM4, OPN3, ORMDL2, PBX1, PDE6D, PDK4, PEG10, PEG3, PFKFB3, PGAM1, PHLDA1, PID1, PITPNC1, PKIG, PLA2G2A, PLAC8, PLAT, PLP1, POLD4, PPP4C, PRCP, PRDX2, PRSS23,
PRSS8, PSME1, PTTG1, QPCT, RAB13, RAB38, RAB5C, RAB5IF, RABAC1, RASGRP1, RGS17, RNF128, RNF167, RPA3, S100A11, S100A14, SALL2, SCNN1A, SELENOP, SEMA3A, SERPINA1, SERPINA3, SERPINA5, SERPINE2, SFRP1,
SGCE, SH3BGRL3, SLC1A1, SMPDL3A, SORBS1, SOX11, SPCS1, SPON1, SPTSSA, SRD5A1, SRPX, SSBP2, ST6GAL1, STC1, STUB1, TBC1D16, TCN1, TFF1, TFPI, TFPI2, TGFBI, TM4SF1, TMEM100, TMEM255A, TMEM45A,
TMSB15A, TNC, TNNT1, TOX3, TPBG, TPD52, TSPAN13, TSPAN4, TSPAN7, TUFM, UBE2L6, UBL3, UCP2, UGT2B15, VAMP8, VAT1, VKORC1, WDTC1, WT1, WWTR1, ZFP36L1, ZNF277

Down-regulated or lower (239):
ODC1 EIF1AX MMP12 TP53 MTHFD2 CHAC1 ALDH4A1 KEAP1 TRIM22 USP18 ATF5 FGFR3 CDKN2AIP LAMP3 COL1A2 TJP2 HSP90AA1 GDF15 SH3YL1 TLR4 DDX21 HSPH1 OAS2 TFRC NUP58
PABPC4 ITGBL1 SULF1 ZBTB43 HOXC10 FNTA SLC20A2 IFI35 RBM38 LANCL2 ASXL2 ARAP2 JAG2 ZZZ3 BRD2 PIR HSPA6 PDGFA ING3 ATF3 SLC5A6 CASC3 PSMA4 GSTZ1 GPX2
RRAS2 HOXC6 MECOM PTGIS SLC1A3 XAF1 TXLNA ZBED1 MEPCE CDH11 PSAT1 RYR1 LY6E KLF5 AK1 SLC16A1 TNFAIP2 GTPBP8 NIP7 TAX1BP3 CTSO ASPSCR1 BGN BCL7B LYRM2
AKR7A2 IRF7 MFAP5 COL10A1 KMT5B RXYLT1 MDK SLC35D1 LRRC15 IFI44 CEBPG IFIT3 IFIH1 UFC1 LAMP5 CRISPLD2 SERPINH1 ZNF140 BHMT TRIM29 ASS1 DYNC1I1 COL5A2 PILRB SLC7A1
UPF3A OAS3 CLIC5 RGS4 IFRD1 NEFH CAMK2B LAGE3 HOXB7 SLC3A2 IL17RB ENO3 TEAD4 MPHOSPH8 RBM5 VTCN1 OAS1 AK4 COL9A2 SFPQ LY75 IFIT1 CXCL9 DUSP2 NKX3-1
IFI44L MYBPC1 DLX5 CXCL10 TESC ABCC4 NMI RARRES1 KCNJ2 MX1 ADM RTP4 BHLHE41 AVEN IDO1 IMPA1 HMGCS1 ACAT2 GSAP SPATA20 UCHL1 PCSK6 TNFAIP6 SHMT2 CYP20A1
DDAH1 DKK1 FOXM1 DMAC2L SLC4A4 PLBD1 HIVEP1 NOP2 DLC1 HERPUD1 NFKBIA ELF4 FKBP11 RCN1 PHIP P2RX4 PCBD1 ISG15 POSTN RBM34 SQSTM1 SMC1A RRAGC ERAP2 CCL5
COL3A1 MFAP3L TFCP2 SPAG7 KRT5 TRIM44 RSAD2 GPX7 ADI1 P4HTM LIG1 PSMB10 EIF5 CHI3L1 SIRT1 SYNJ2 TIMELESS INTS7 ECPAS AKIRIN1 HERC6 ANKRD10 HSPA5 MSLN NFKB1
RABEP2 PDZD2 ADGRA3 MCM9 CIRBP FERMT1 LRP8 IFI27 MX2 ACYP2 ALDH5A1 SMYD2 CASP7 TMEM268 AUTS2 ST7 SLC7A5 APOBEC3B CXCL11 IFIT2 PARP6 CTPS1 IRAK1 CIZ1 HSPA8
DDIT3 FGF1 ASNS SUV39H1 COX7A1 CAVIN1 MSRA SIM2 LGR5 PFKL PCCB LSS RNF6 UPF3B
